# CPC006 SNGM 6H-salermide-120.0

Organism: Homo sapiens
Source: Enrichr library LINCS L1000 Chem Pert
Set type: genes differentially expressed after treatment with a drug or compound
Resource: https://clue.io/

Up-regulated or higher (88):
ATP6V0B, IL27RA, CAPN10, CHD8, C2CD5, ARL4C, NCR3, EPB41L1, GREM2, CDH3, FUS, WASHC3, C1orf115, CASP6, CROCC, FOXRED2, KRT12, MPC2, ATAD2, ASRGL1, BUB1B, EN1, APEH, ITGA7, ARHGEF18,
SH3BP5, DLEC1, B9D2, CUL5, AGRN, CYP2W1, FBXL12, CBLB, CIRBP, CCDC106, AP3D1, CST8, COPS8, ARHGAP35, C11orf71, LAP3, DYNLT1, EIF3M, FAM13B, ERG, KIF2C, TSKU, ANKRD1, FKBPL, ACTG1,
COL1A1, UBE2C, SEC22B, BHMT, CA14, ASMT, HGFAC, AKR1B1, KDM4B, UBQLN2, ARID1A, SLC27A3, CCDC59, DICER1, ARHGAP33, ALG8, MTMR7, DDX31, DPYSL4, ACSF2, LIMCH1, EZH2, EMC7, MAP2K2, GTF2H3,
H2BC8, CD209, BCL2L10, RHOV, ATP2C1, CD207, TRIM13, PRCP, KIF5C, ZNF821, KCNJ1, LOC220594, DHRS12

Down-regulated or lower (110):
ABHD2, ABI2, ADD3, ADRA1A, AFF1, ANAPC5, AOAH, APIP, ARMC8, ASB8, ASXL2, ATP6V0A2, ATP6V0E1, ATP8B2, ATP9A, BBS4, BGN, BNC2, BTN3A3, CACNA1I, CAPZA2, CD86, CD8A, CDC5L, CENPC,
CEP135, CNPPD1, COPZ1, COPZ2, COX7A2, COX7B, CRY2, CYB561, DAXX, DCAF8, DHRS2, DLG4, DNAJB1, DNAJC16, DRD1, DSP, DTNA, DUSP7, EGFR, EIF4A1, ELK4, EML3, ERC2, ERG28, FASTKD1,
FGA, FH, FZD2, GDI2, GDPD5, GFPT1, GLRX, GNL3L, GPR37, GUSBP11, HADHA, HAVCR1, HEBP1, HFE, HHEX, HMGN5, HNRNPH2, IFNGR1, IL16, JMJD7, KCNJ16, KDSR, KRT19P2, LOC440434, LRTM1,
LSM14A, LST1, NALF2, NOX1, NRP1, NTRK2, NUS1P3, OR10J1, PAPPA2, PLEKHH3, PLXNA1, PRX, PSG3, PSMC6, PTK2, PTK2B, RECK, RFPL2, RFX1, RGS5, RPL18, SIGLEC8, SLC22A1, SLC3A2, SNX13,
SPAG7, SPICE1, SPPL2B, STK39, THAP12, TP53BP1, TRIB3, XBP1, XK, YRDC
